ERRFI1
Homo sapiens, Harmonizome dataset LINCS L1000 CMAP CRISPR Knockout Consensus Signatures

ERBB receptor feedback inhibitor 1. ERRFI1 is a cytoplasmic protein whose expression is upregulated with cell growth (Wick et al., 1995 [PubMed 7641805]). It shares significant homology with the protein product of rat gene-33, which is induced during cell stress and mediates cell signaling (Makkinje et al., 2000 [PubMed 10749885]; Fiorentino et al., 2000 [PubMed 11003669]).[supplied by OMIM, Mar 2008] (NCBI Entrez Gene Database, 54206)

Link: https://ncbi.nlm.nih.gov/gene/54206
Set type: gene perturbation
Association: gene-gene associations by differential expression of gene A following perturbation of gene B
Measurement: gene expression by L1000 assay

Increased expression (250):
DNAJA3, ANPEP, OLFM4, SMC1A, KIF20A, TMSB15A, CCNF, LMNB1, NTS, TIMM22, CDC20, DCXR, ZBTB18, NRGN, POLE2, SLC37A4, LRRC17, WDR7, DLGAP5, KIF18B, IGFBP5, DPYD, SRGN, HADHA, NUSAP1,
FOXM1, NES, CDC7, RAD23B, NUCKS1, NCAPD3, PRDX2, GANAB, ALDH1A2, GTSE1, NUDT11, MEIS2, ASPM, ADD3, KIF14, TRMT5, TMEM158, ANP32E, BIRC5, FASN, ARID4A, DIRAS3, FGFR3, CDKN2C, HMGB1,
HELLS, NANOG, SNCA, KIF4A, KIF15, CHI3L1, HIC2, GSTM3, PLAT, PRC1, H2AX, CHST2, OIP5, NEK2, ABCC4, PSRC1, CCDC47, DEPDC1, HMMR, LBR, CDCA4, INSIG1, SLIT2, MYBL1, CCNA2,
FBXO5, ASRGL1, SLC4A4, THYN1, LIG1, ENO2, AKR7A2, ICMT, FADS1, SUV39H1, RPA1, PAN2, ACAT2, MTHFD1, RAPSN, LGALS1, CPVL, USP1, ITGAE, ARMCX2, YKT6, HMGB2, LDB2, CADPS2, HSD11B1,
XPO7, CNN3, THAP12, DGKZ, EPAS1, CHEK2, MFHAS1, MCM5, SMC2, FKBP14, PPP3CB, PRKDC, ERLIN2, BCHE, NEIL3, CA2, FEN1, SPC25, LMNB2, NID1, MPPED2, C1orf115, HS2ST1, TOP2A, CDC25B,
DUT, TK1, PSIP1, ARHGAP19, ISOC1, PBK, PRKCA, RERE, CDH2, TMT1A, ITGB3BP, HYOU1, NMU, DTWD1, CEP55, TSPAN7, CTSK, RPRD1A, CD320, PFAS, SRPRA, SRRM1, PLIN2, FANCG, GPD1L,
GBE1, NSD2, BLTP2, TMEM109, TMEM38B, DEK, OGFOD3, ZNF329, ZMYM3, SLC6A8, HDAC6, NEMP1, TTK, MDC1, AMD1, NCAPG2, NDC80, DBF4, SLC35E2B, TMX1, H2AZ1, OLFM1, SMARCA4, RBM8A, PKIA,
HAT1, TMEM164, CDKN3, PRPF8, CDC45, GUCY1B1, PIK3R1, DNMT3B, LRIG1, MOK, KIF11, NIPSNAP2, RANBP1, BNIP3, NLGN4X, HMGN2, CROCCP2, EXOSC8, BUB1, NHS, NELL1, RACGAP1, ESPL1, MRPL20, CYBRD1,
TACC3, POLD3, SYNE2, TAF15, DEFA5, DPAGT1, TSPAN5, ADAMTS3, SKP2, COPS4, POLA1, NCAPH, CBR3, TROAP, HERC2, FGR, SNRPA, SUB1, AK4, C1orf174, MLEC, HPF1, PIMREG, CENPX, RMI1,
SACS, RNASEH2A, MEX3D, SORL1, AURKA, FANCI, NECTIN3, HSPA13, PLPBP, PRKCB, TRAPPC4, USP7, CENPF, PITX3, SF3A3, NETO2, PIGN, PRKD3, GINS1, RPIA, TNFAIP6, PDE2A, LCP1, TUBG1, ASF1B

Decreased expression (249):
IFI27, PERP, S100P, CDKN1A, ATF3, SLPI, MAP7, GPRC5A, DSP, TACSTD2, HSPA1A, ISG20, HSPB1, KRT7, SERPINB2, CSTA, S100A7, TNFSF10, KRT6A, HMOX1, BIK, TM4SF1, TSPAN1, CLTB, HSPB8,
POLDIP2, KRT19, AQP3, CHAC1, JAG1, LCN2, DEFB1, KLF6, KRT16, AKR1C2, MVP, DNAJB2, KRT14, LAMB3, TGFA, AKR1B10, ZMAT3, TUFT1, AMIGO2, ECM1, S100A11, INHBA, COG7, CCN2, SAMD9,
LAMC2, KRT81, SCEL, NEBL, POU2AF1, CRYAB, CEACAM6, S100A14, FXYD3, SPRR1B, AHNAK2, ISG15, IRF6, EMP1, INAVA, SPRR1A, IFI6, CFB, ABCG1, TPPP3, WASHC4, KRT6B, THBS2, ASS1, GADD45A,
OPTN, TRIM16, EPS8L2, SPRR2B, CCL20, GPX3, SIK1, OAS1, HSPA6, RELB, TIPARP, AIM2, DAAM1, SPATS2L, RHCG, AMDHD2, DIPK1A, VAMP8, SPRR3, ZKSCAN1, KRT17, YBX3, PDZK1IP1, SEMA3B, EFNA1,
ATP6V0E1, GPNMB, CXCL8, HSPA2, ABLIM1, CST6, HLA-DQA1, KLK10, LITAF, ALDH3B1, SLC31A2, PALLD, JUP, CEMIP, PLPP2, IFI44L, LUM, CD9, RBM47, LIMCH1, LY6D, H2BC5, S100A2, FHL2, KLK6,
NPIPB3, LRRFIP1, MX2, IFIT1, MYO1B, P4HA2, SERPINB1, CRCT1, PPP1R15A, SLC38A1, ELL2, SERPINA5, GCNT3, H2AC6, CSTB, C1S, MX1, DUSP10, PMEPA1, TMEM45A, LBH, ZBED2, TPM4, IFIT3, PPFIBP2,
TGFBI, NEU1, FN1, KYNU, QPCT, IRF7, OASL, SERPINB5, GLRX, IER5, IFNGR1, RHOF, UPP1, RAB25, PTK6, BAMBI, REEP5, SQSTM1, CRIP1, MAP1LC3B, TNFRSF12A, RRAGD, CLEC3B, TNIP1, DSTN,
SCNN1A, MUC5B, CLDN7, AKR1C1, EIF1AY, TSC22D1, CTSD, PRSS8, ZNF394, IL1RN, AOPEP, CALML5, IL18, ASPN, LYPD3, CYB5R1, GPR87, RETREG1, SPINT1, RRAGC, RTCA, SMPDL3A, PMAIP1, KRT23, CALB1,
TXN, AK1, TNFAIP3, PYCARD, SOWAHC, LGALS3BP, PTGES, TUBA4A, BMP2, CST1, IL6R, KRT13, DNAJC6, MYO6, TPD52L1, JUNB, KDM5D, FOLR1, STX7, NEDD9, SDC4, CLIC5, DNAJB9, GPR137B, H2BC12,
JMJD1C, DCN, NRCAM, CD79A, AVPI1, CYB5R2, HEBP2, ELF3, IL1B, ZDHHC11, BLNK, ITGAV, ESRP1, HERPUD1, PON3, C3orf52, NUPR1, IFIH1, SP110, FOSL2, TGM1, LAMA3, PRSS23, HPGD
